TNFa 90 min + 14-3-3 overexpress GSE37139 mcf7:438
Homo sapiens, Enrichr library MCF7 Perturbations from GEO

Study: GSE37139
Set type: genes differentially expressed in MCF7 cells after a perturbation
Resource: http://www.ncbi.nlm.nih.gov/geo/

Up-regulated or higher (287):
DDX60, LINC00312, ENOX1, COX6C, NOCT, CXCL10, GALM, NMNAT2, NFKBIA, LOC653653, ABCD1, ARL14, PTGES, CCL20, FLT3, ICAM4, SOD2, CD83, ZNF799, ARHGAP36, AMIGO2, OTUD1, MME, MAK, NUAK2,
SMCO3, S100A8, CYLD, RBM24, HOXC11, GHR, CGAS, FSTL3, TBC1D3C, EFNA1, DPP4, NPY1R, IFNGR2, CSRNP1, TXLNB, IFIT2, MAFF, ELOVL5, GSTA1, PLCXD3, GDAP1, AFF3, GRAMD2B, SGCG, ZNF101,
BIRC3, HTR1D, HSPB8, FBXW10B, BST2, LIFR, PTAFR, IRX3, FLJ31715, SEC14L2, GADD45A, SOCS3, STOX1, CLSTN2, MAP3K8, WIPF1, SPSB1, IRF1, KLHDC1, DDR1, SCML1, SDC4, SELE, MLLT11, SLC52A3,
KITLG, GULP1, TMOD2, CYP7A1, MXD1, SYNPO2, CARD17P, TFPI, TMEM26, FKBP10, PREX1, RAB31, SPRY4, SLC5A5, RNU5F-1, STAT5A, LIN7A, NFKB1, XCL2, PPP1R15A, RBMS2, IFITM1, TGFB1, ITGA5, CLEC2D,
PRDM1, LOC100131496, PLK2, PEAK1, HELB, FRK, ACSS3, FGF18, GPER1, MIR147B, TNFRSF10B, NT5E, BCL2, CSTA, KYNU, KCNK2, SLC2A3, FLJ45248, HMGB1, BCL3, ST6GAL1, HEPHL1, EGR3, SEMA4C, GATA6,
OVOL1, ZNF280A, RHOH, TIFA, ICOSLG, DRD1, GCH1, SLC2A6, STAT6, ZC3H12A, JUN, C3, SEC24D, NR4A1, VDR, IL17C, ETS2, PIM1, STC1, NEU1, IL20, SRGAP1, TRIP10, KLF10, NFKB2,
SNORD115-44, CRYBG1, CFB, STX11, SERPINA3, FAM153CP, CBFA2T3, RND1, FAR2P1, NAB1, CCL5, KLRC4, USP43, SFN, SERPINA5, CXCL8, CTSZ, CCDC170, LINC01270, CLUHP3, S100A3, GBP2, LETM2, CEBPD, DOCK10,
DNAJC12, NFKBID, IFIT3, TRIB2, RAB3IP, PRPH2, KLRC3, GFPT2, IFNAR2, STARD5, IFNL1, RIPK2, TMTC1, BDKRB1, CXCR4, LINC00052, NKAIN1, PCDHB6, IFIT1, RAB39B, CPM, ICAM1, IGFL1, SERTAD2, CDH11,
PRLR, PRKG1, IRAK2, ITPK1, EFNA3, PMP22, SERPINB8, DHRS2, NPY5R, BDKRB2, EFEMP1, STYK1, TEX14, FAM153B, PADI3, EGR1, IFI6, TNFRSF11B, PGLYRP2, FZD8, SOX9, SLC16A4, DNM1, CSF1, SFTPA2,
H2BC3, B4GALNT1, FRMD4B, KCNMA1, NBPF22P, TICAM1, RASSF5, SMOX, GAL3ST4, REL, SLC39A8, ACKR3, ARID5B, NXPE3, CD22, ECE1, PMAIP1, OBP2A, TNIK, NFKBIZ, TNFAIP2, PPP1R3C, LPCAT2, RNF43, PLAU,
MAOB, CYP4F11, SNORD115-41, SPRR2D, RNU1-28P, CCL2, FOSB, QPCT, SOCS1, CFHR1, CYP2C8, IKBKE, BCL2L11, CPE, CCN5, PLCXD1, RELB, TNFAIP3, PCED1B, PLEKHS1, PCDHA5, MMP16, LACC1, CRISPLD1, TMEM106A,
S100A12, RTKN, TNF, LOC102724862, LOC440896, ST6GALNAC4, NBPF6, ELF3, NFKBIE, CXCL2, TRERF1, ANKS1B

Down-regulated or lower (313):
KRT80, UPK1A, GPNMB, NOPCHAP1, VGLL1, PLA2G2A, ARHGAP26, LINC02899, MAML2, ACVR2A, CCNE1, MUCL1, SLC41A2, FAM156B, AGAP9, GLDN, CDKL5, ZSCAN16, MEIS1, MIR600HG, FARP1, AKR1C3, PLA2G10, NEGR1, CD109,
PKIA, STOX2, TGFB2, OTULINL, TES, HLA-DRB1, RNU5B-1, RAB27B, PKP1, HLA-DOB, ARHGAP42, CAV1, LOC100287934, PANK2, HEY1, NPAS2, SEMA5A, BRINP3, SLC5A12, GCOM1, SNORD77, HPGD, DAB2, SHH, EGFR,
GOLM1, CFL2, ERP27, ZNG1E, DIO2, GRHL3, GUSBP2, ZNF704, TTC39B, BPIFB1, ALCAM, GRB14, RSRP1, ANKRD20A1, UPK2, POLR3B, SULF1, CAPN9, PXDN, SLC14A1, SPINK1, NREP, TP63, RNU5A-1, UPK1B,
B3GALNT1, PLAC1, GASK1A, RCAN3, DIPK2A, KRT86, SLIT2, STAG3L3, AQP3, KIT, CD1C, DOCK11, SNORD75, DSC2, RDX, APOL6, ARSJ, VSNL1, UPK3B, DUSP4, BMP7, CLIC3, TMEM45B, GSN, MATN3,
ALDH1A3, LDHB, ABCA1, ALDH3A1, KLHL24, PITPNM2, KLK11, GLRA3, LYRM9, GUCY1B1, LIMA1, LIPH, ARRDC4, DLX1, EML5, TNFRSF21, ADGRL2, MCOLN3, TYRP1, PLXNA2, ID1, OXGR1, PRG4, RNF125, PTPRJ,
GUCY1A1, WDR47, CABLES1, PPARG, DLL1, PRDM16, KLHL4, CAPN5, HMGCS2, PPM1K, NUAK1, SPTLC3, RASSF2, KRT83, VIPR1, ZNF230, RGPD8, SSH1, SLC2A10, AOPEP, ALKBH2, ELF5, LAMB1, UPK3A, CACNG4,
REG4, CD44, BMF, BCAS1, TXNIP, NEB, LOC100506127, SAMD9, MPV17L, CEACAM5, TCP11L2, HCAR1, PLEKHM3, SCIN, SNORD62A, PLPP1, ZNF222, CAV2, FLRT3, SART3, CRAT, OTX1, RNF128, CEACAM6, S100A14,
LEF1, CDC42EP3, TMEM263, SEMA3D, CAPS, FIGN, MAPKAPK5-AS1, SGMS2, SLC35C1, PCDHB8, HDHD3, UTP20, C1orf116, SLC10A5, ID4, ANXA1, IL1R1, SPINK7, GALNT12, EPB41L4A, DKK1, PCDH10, LOC100130713, AGR3, PLBD1,
MEGF9, IGFBP3, INHBA, PSD3, HMCN1, SLC37A3, RNF217, ZNF420, MALL, MID1, PRDM4, HYCC1, LINC00268, TOX3, NTN4, SLC25A36, ZNF583, UBE2E2, BNIPL, ERRFI1, CCDC68, CAMK2N1, HLA-DRB4, SELL, IGFBP5,
CCNA1, DEFB126, AGR2, LOXL1, KCNMB4, SNORA2B, ZNF597, SNORA15, CYP1A1, GJA1, PSCA, KLK6, HLA-DRA, IGLJ3, LOC100129434, GPR63, RIOX2, FER1L4, SLC9A2, SCARNA17, FAM227A, ELAPOR1, LOC440173, LOC100130428, ZNF285,
LRIG3, SOX2, CAPN13, ZNF343, HLA-DQB2, SYT10, OCR1, LOC100133299, KLHL13, TLE4, BMPR1B, CA2, ZNF555, S100P, TNS3, RLN2, HLA-DQB1, GABRP, SPRR3, TMBIM1, KLF7, SCUBE2, SASH1, EFNA5, ERBB4,
PZP, HK2, CAMK2D, ZNF234, NECTIN3, CXADR, GPX2, ZNF223, LRRC37A3, TMEM41A, CDK14, EML1, CCNJL, CST1, PHOSPHO2, KRT81, BAGE4, ZNF566, CNN2, SLC47A1, EDARADD, ZNF804B, JAKMIP2, LRATD1, SNORA23,
BMP5, GALNT4, PDE8B, DAZ2, PRR15L, ABCC4, PLCG1, SPATA31A1, LINC01106, PLEKHH1, EPAS1, LRRN1, UGT1A10
